Organism: Homo sapiens
Source: Harmonizome dataset CMAP Signatures of Differentially Expressed Genes for Small Molecules
Set type: small molecule perturbation
Association: gene-small molecule associations by differential expression of gene following small molecule perturbation
Measurement: gene expression by microarray

Increased expression (99):
ABCC3, ACTN2, ADAP2, ADGRL3, APLP2, APOE, ARHGEF17, ARK2N, ARNT, ATXN2L, ATXN7L1, BCL2, BMP7, BTBD18, C1orf54, CACNA2D3, CD248, CEBPA, CEMIP, CHRNA4, COL21A1, COL4A6, COQ7, CXXC4, CYP2C9,
DCTN2, DDX11, DLL3, DNAJA4, DTX2, EGR1, EXOG, FETUB, FGFR1, FGFR2, FKRP, FRMD4B, GGTLC1, GK3, GLRA1, GLRA2, GP6, GRIK5, HABP4, HAP1, HAPLN1, HEMK1, HOXA1, HTR2A, ICOSLG,
INPP4A, KANSL1L, KAZALD1, KCNJ2, LTK, LYRM9, MAPK10, MST1, NFKBIB, NOL12, NPTX1, NR1H4, OCLM, OSBPL10, OXCT2, PBX2, PITX2, PKNOX2, PKP4, PLK3, PPIAL4A, PTBP3, PTK2B, PTPRJ, REPS1,
RGS5, RHBDD3, RPS14, SELPLG, SLC35F5, ST3GAL4, SUGP1, SYT2, TAT, TBX1, TGS1, THBD, TLK1, TNFAIP6, TRGV5, TXK, UBOX5, ZNF137P, ZNF219, ZNF287, ZNF334, ZNF500, ZNF507, ZNF573

Decreased expression (99):
ACE, ALDH1B1, ALOX12, ANKRD36, ANXA2P1, ARHGEF16, ARMCX2, ATF7IP2, BFSP1, C22orf46P, CAPN15, CASP5, CCDC198, CCL2, CIDEB, CLN6, CNGB3, CPPED1, CXCR2, CYP39A1, DEAF1, DEF6, DOK5, DSPP, EDAR,
EYA3, FAAP24, FAM120C, FRMPD1, GRM4, H2AC18, H2BC11, H2BC17, HAMP, HPR, IL12RB1, IL2, IL36RN, IRF2BP1, JUNB, KANSL3, KIRREL1, KLF13, LIME1, LLPH, LTC4S, LY6D, MBL1P, MFGE8, MRM1,
MTA2, MTSS2, MYO15A, MYO1D, NAALAD2, NPFFR1, NRGN, OCLN, OR2F1, OSBP2, PDE6C, PHEX, PKD1L1-AS1, PPP1R3C, PRM2, PTPRS, RAB3A, RAPSN, RNF122, RNF126P1, RNF39, RPP25, RSPH14, SEMA4D, SLC16A6,
SLC9A2, SLCO1B1, SMR3A, SOX12, SPTBN2, SRD5A3, SSBP3, STX5, TBC1D17, TBC1D22B, TIGD6, TLN1, TMEM212, TNFSF15, TNS2, TRMT9B, TSNAXIP1, USP20, VGF, WNT1, XAB2, ZNF580, ZNF76, ZSCAN2

Gene list: SR-95531-4236
